# GSE115421 Rosiglitazone P2 Hs Adipocytes

Organism: Homo sapiens
Source: Enrichr library Diabetes Perturbations GEO 2022
Set type: genes differentially expressed in disease samples or models against controls
Resource: https://appyters.maayanlab.cloud/#/Gene_Expression_T2D_Signatures

Up-regulated or higher (167):
ACMSD, ACTL8, ADD2, ADRB3, AIRE, AJAP1, AMHR2, ANKRD20A1, APOBEC2, ARHGAP33, ATP2B2, BEST4, BHMT, BTNL9, CA8, CADM2, CALHM1, CASP14, CCDC154, CCDC73, CDC20B, CDH5, CDH8, CFP, CHI3L1,
CHRNG, CLEC17A, CLEC4A, CNGB3, CNTF, COL28A1, CPA3, CRISPLD1, CRYGN, CST6, CTAGE6, CTAGE8, CXCL12, CXCL14, CXCR5, CYP2A7, DCT, DIRAS3, DNAJB7, DPPA2, DSG4, DTL, EFNB3, ERN2, FAM13C,
FBXO16, FCRL1, FFAR2, GJA9, GLIPR1L1, GLYAT, GNAT2, GOLGA6L10, GOLGA6L22, GP1BA, GPR150, GPR87, GYS2, HHEX, HOXA2, HOXD4, HTR3B, IGFL2, IGSF23, IL22RA1, KANK4, KMO, KRT222, KRT34, L1TD1,
LAX1, LCT, LILRB3, LYPD6B, MEF2B, MOG, MPO, MT1F, MUC5AC, MYCT1, MYL4, MYLK2, MYOZ3, NAA11, NANOG, NAP1L2, NDUFC2-KCTD14, NEFM, NOSTRIN, NPIPB6, NTRK1, NXPE1, ODF1, OIP5, OR2A7,
OR4D11, P2RY14, PAPOLB, PCDHA2, PCDHA5, PHLDA2, PKD2L2, PKMYT1, PPEF1, PPFIA2, PPP2R2B, PRAMEF19, PRKCZ, PRL, PSG8, PYHIN1, RAB6C, RAD9B, RAG2, RASGRP2, RGPD5, RUMY3, SERPINB4, SGPP2, SLC44A5,
SLC6A13, SMN1, SNX31, SPATA1, SPATA31F1, SPDYA, SPINK5, SYT1, TAS2R20, TAS2R30, TAS2R50, TBC1D10C, TBC1D3L, TDO2, TDRD10, TGM5, THPO, TICAM2, TIFAB, TLL1, TLR2, TMEFF1, TNFRSF25, TNFSF12-TNFSF13, TPD52,
TREML2, TRIM51, TSPAN32, TSSK3, UGT2B15, URGCP-MRPS24, USH2A, VCAM1, WBP2NL, WEE2, WFDC12, WIPF3, WSCD1, XIRP2, ZNF367, ZNF511-PRAP1, ZNF732

Down-regulated or lower (210):
GCOM1, PPP1R1B, ADAMTS15, ADIPOQ, MAST1, PRDM16, UCP2, CIDEB, CD247, SH2D3C, FGR, EPHA7, CIDEA, LHFPL4, PAX5, MOGAT1, DTX4, CKMT1B, AOC3, TRIM49, SEMA3G, PFKFB1, GNB3, GRIN2B, SNX15,
AQP7, NPIPB9, GOLGA8H, CNTNAP3, RXRG, LHCGR, STON1, CEBPA, TMOD4, MAGEL2, TRIM6-TRIM34, GLP2R, CYP4F12, GSTM1, LRRC8B, APOB, PLIN1, FLVCR2, CNTFR, HPSE2, HCAR3, AVPR1A, TTR, GPD1, MGAT3,
LVRN, BTLA, LAIR1, ITIH1, SCAMP5, TSHR, ANKRD53, GCG, ST20-MTHFS, SCN4A, KLHL25, MT3, EREG, AADAC, DGAT2, PLIN4, KRT79, MRAP, PLEKHG6, ANGPTL4, MEST, IRF8, HCAR2, FABP5, CKMT1A,
RDH5, ITIH5, PM20D1, SGK2, PEMT, TMEM132C, ADAP1, ACSL1, BBOX1, PKP2, THRSP, PRSS2, PPP1R1C, RTN4RL1, RBFOX1, ADCY5, CIDEC, HPR, PNPLA2, STON1-GTF2A1L, TCF7L1, DUSP9, CLDN2, TBC1D26, SKAP1,
HOPX, SERPIND1, TSPAN15, PALMD, CD96, ICA1, OSCAR, SST, SRPK3, RAB43, PDZD2, GPT, SAA2, PKD1L1, EIF3CL, AQP3, RBP4, HLA-DMB, VIL1, CD14, CALCRL, ICOSLG, NKD2, PNPLA7, CITED1,
TM7SF2, LGALS12, SCGN, PLIN5, FABP4, NNAT, ADRA1A, ADAMTS18, IL1B, TMPRSS5, ACACB, CXCR2, CDHR1, CLIC5, GPAT3, DPM3, FAM229A, TMC5, SLC38A8, NR1H3, TBX6, ZIM2, ABCG1, HADH, CDK3,
GPR37, KLHL31, LPCAT3, POC1B-GALNT4, SH3GL2, PCK1, PLA2G2A, LIPE, AGPAT2, PPP1R1A, LPL, SHBG, PDK4, MASP2, RNF125, OAS1, SOHLH2, SLCO2A1, GPBAR1, ACADS, ADAMTS17, FPGT-TNNI3K, KLF15, HERC5, GOLGA8T,
SERPINA1, ITIH4, AFAP1L2, ALDH1L1, CASQ1, BCL2L2-PABPN1, RGL3, CKMT2, MESP1, KCNB1, CPT1B, DIO2, RP1L1, EFNA1, HP, OASL, NWD2, REG1A, ANO5, PREX1, SGCA, RPS4Y1, PDE1B, CD52, TMED7-TICAM2,
FCHO1, RASD1, BATF2, RGPD2, AGBL1, KCNQ3, COL5A3, C1QC, KCNIP2, CDH12

Study: GSE115421
